# Nevirapine_SW 1271

Organism: Homo sapiens
Source: Harmonizome dataset Tahoe Therapeutics Tahoe 100M Perturbation Atlas
Set type: drug perturbation
Association: gene-drug perturbation associations by differential expression of gene following drug perturbation
Measurement: gene expression by RNA-seq

Nevirapine perturbation in SW 1271 cell line (Tahoe Therapeutics)

Increased expression (100):
- HSP90AB1 (heat shock protein 90 alpha family class B member 1)
- GAPDH (glyceraldehyde-3-phosphate dehydrogenase)
- HSP90B1 (heat shock protein 90 beta family member 1)
- HSPA5 (heat shock protein family A (Hsp70) member 5)
- LOC112694756 (uncharaterized LOC112694756)
- HSP90AA1 (heat shock protein 90 alpha family class A member 1)
- PABPC1 (poly(A) binding protein cytoplasmic 1)
- NUP58 (nucleoporin 58)
- RPL23 (ribosomal protein L23)
- EEF2 (eukaryotic translation elongation factor 2)
- TXNRD1 (thioredoxin reductase 1)
- NPM1 (nucleophosmin 1)
- HNRNPA2B1 (heterogeneous nuclear ribonucleoprotein A2/B1)
- WAC (WW domain containing adaptor with coiled-coil)
- RPS12 (ribosomal protein S12)
- CALU (calumenin)
- EIF1 (eukaryotic translation initiation factor 1)
- SET (SET nuclear proto-oncogene)
- HNRNPH1 (heterogeneous nuclear ribonucleoprotein H1)
- ZNF292 (zinc finger protein 292)
- HSPA9 (heat shock protein family A (Hsp70) member 9)
- TNPO1 (transportin 1)
- SLC2A3 (solute carrier family 2 member 3)
- ANKRD37 (ankyrin repeat domain 37)
- RPS3 (ribosomal protein S3)
- PCBP2 (poly(rC) binding protein 2)
- COPA (coat protein complex I subunit alpha)
- TOP2A (DNA topoisomerase II alpha)
- EIF2S2 (eukaryotic translation initiation factor 2 subunit beta)
- BIRC3 (baculoviral IAP repeat containing 3)
- RPLP0 (ribosomal protein lateral stalk subunit P0)
- FTL (ferritin light chain)
- TAF1D (TATA-box binding protein associated factor, RNA polymerase I subunit D)
- SYNCRIP (synaptotagmin binding cytoplasmic RNA interacting protein)
- HILPDA (hypoxia inducible lipid droplet associated)
- RACK1 (receptor for activated C kinase 1)
- RPLP1 (ribosomal protein lateral stalk subunit P1)
- CENPF (centromere protein F)
- RPL9 (ribosomal protein L9)
- RPL3 (ribosomal protein L3)
- RPL26 (ribosomal protein L26)
- IARS1 (isoleucyl-tRNA synthetase 1)
- PDIA3 (protein disulfide isomerase family A member 3)
- ENO1 (enolase 1)
- SEC23A (SEC23 homolog A, COPII component)
- TFG (trafficking from ER to golgi regulator)
- RPS17 (ribosomal protein S17)
- RPS8 (ribosomal protein S8)
- COPB1 (coat protein complex I subunit beta 1)
- CLTC (clathrin heavy chain)
- MT2A (metallothionein 2A)
- PUM2 (pumilio RNA binding family member 2)
- UBC (ubiquitin C)
- UBA6 (ubiquitin like modifier activating enzyme 6)
- RPL11 (ribosomal protein L11)
- CHD1 (chromodomain helicase DNA binding protein 1)
- RPL5 (ribosomal protein L5)
- RPL12 (ribosomal protein L12)
- RAB5A (RAB5A, member RAS oncogene family)
- LOC102724023 (glutamine amidotransferase class 1 domain containing 3B)
- NAMPT (nicotinamide phosphoribosyltransferase)
- HMGB2 (high mobility group box 2)
- SGO2 (shugoshin 2)
- RRBP1 (ribosome binding protein 1)
- RARS1 (arginyl-tRNA synthetase 1)
- ECT2 (epithelial cell transforming 2)
- NAP1L1 (nucleosome assembly protein 1 like 1)
- POLR2A (RNA polymerase II subunit A)
- COG6 (component of oligomeric golgi complex 6)
- HNRNPR (heterogeneous nuclear ribonucleoprotein R)
- CKAP2L (cytoskeleton associated protein 2L)
- HSPA8 (heat shock protein family A (Hsp70) member 8)
- GOLGA2 (golgin A2)
- HSPH1 (heat shock protein family H (Hsp110) member 1)
- DIAPH3 (diaphanous related formin 3)
- SPTBN1 (spectrin beta, non-erythrocytic 1)
- HSPD1 (heat shock protein family D (Hsp60) member 1)
- RPS25 (ribosomal protein S25)
- DDB1 (damage specific DNA binding protein 1)
- HJURP (Holliday junction recognition protein)
- RPS6 (ribosomal protein S6)
- TPX2 (TPX2 microtubule nucleation factor)
- COG5 (component of oligomeric golgi complex 5)
- TXN2 (thioredoxin 2)
- CLIP2 (CAP-Gly domain containing linker protein 2)
- PRRC1 (proline rich coiled-coil 1)
- CMTM6 (CKLF like MARVEL transmembrane domain containing 6)
- DNMT1 (DNA methyltransferase 1)
- HP1BP3 (heterochromatin protein 1 binding protein 3)
- KIAA1958 (KIAA1958)
- GOLT1B (golgi transport 1B)
- TAF15 (TATA-box binding protein associated factor 15)
- RPL35A (ribosomal protein L35a)
- EIF4G1 (eukaryotic translation initiation factor 4 gamma 1)
- LDHA (lactate dehydrogenase A)
- TTK (TTK protein kinase)
- SNX1 (sorting nexin 1)
- P4HA1 (prolyl 4-hydroxylase subunit alpha 1)
- MTDH (metadherin)
- CTNNB1 (catenin beta 1)

Decreased expression (100):
FNDC3B, ZC3HAV1, CD44, PLOD2, HMGA2, PHLDB2, RIGI, DST, AHNAK, ZBTB20, TAS2R14, SMYD3, UACA, SLC38A2, PITPNC1, SVIL, SERPINE2, TBC1D8, IGF2BP2, IMMP2L, PRKCA, NT5E, SH3KBP1, ATM, DPYD,
NAV2, KCNMA1, MTHFD1L, ASAP1, FMN1, ANO6, TANC2, RNF213, N4BP2L2, SAMD4A, HDAC9, FLNB, IGF2, VCL, COL5A1, SPOCK1, BMPR2, ANGPTL4, ITGA2, DDX5, SMURF2, GPC6, OSMR, RAI14, TRIO,
ATXN1, SEMA3C, IGF2BP3, EFNA5, IGF1R, FMNL2, ANXA2, ERC2, ARHGEF28, BASP1, TNRC6B, MACF1, NR3C1, MBD5, CAPRIN2, GBE1, DDX60, PMEPA1, FER, DLGAP4, IL1RAP, EGR1, ZSWIM6, AEBP2, UBE2E2,
PTK2, VPS13C, PARD3, TPT1, MYCBP2, PCED1B, LPP, SMAD3, BCAR3, MYO9B, IGFBP3, SEPTIN9, FNDC3A, EXT1, TCF12, BHLHE40, CCNH, CYTH1, CEP112, RALY, RPS6KA2, TGFBR2, ZNF609, RABGEF1, CUX1
